# CPC008 HT29 6H-ncgc00185094-01-10.0

Organism: Homo sapiens
Source: Enrichr library LINCS L1000 Chem Pert
Set type: genes differentially expressed after treatment with a drug or compound
Resource: https://clue.io/

Up-regulated or higher (19):
- ADIPOR2 (adiponectin receptor 2)
- CDC45 (cell division cycle 45)
- YME1L1 (YME1 like 1 ATPase)
- NRP1 (neuropilin 1)
- BRD4 (bromodomain containing 4)
- RPN1 (ribophorin I)
- DHRS12 (dehydrogenase/reductase 12)
- ZWILCH (zwilch kinetochore protein)
- SEC63 (SEC63 protein translocation regulator)
- KIF22 (kinesin family member 22)
- DACT1 (dishevelled binding antagonist of beta catenin 1)
- PHGDH (phosphoglycerate dehydrogenase)
- AHNAK (AHNAK nucleoprotein)
- DPYD (dihydropyrimidine dehydrogenase)
- INF2 (inverted formin 2)
- DHRS2 (dehydrogenase/reductase 2)
- TRAPPC3 (trafficking protein particle complex subunit 3)
- ING1 (inhibitor of growth family member 1)
- PRR14 (proline rich 14)

Down-regulated or lower (41):
- CACNA1I (calcium voltage-gated channel subunit alpha1 I)
- CRBN (cereblon)
- CLDN7 (claudin 7)
- OPRM1 (opioid receptor mu 1)
- XK (X-linked Kx blood group antigen, Kell and VPS13A binding protein)
- CCNH (cyclin H)
- DUSP6 (dual specificity phosphatase 6)
- PRR5 (proline rich 5)
- FAM234B (family with sequence similarity 234 member B)
- AP2S1 (adaptor related protein complex 2 subunit sigma 1)
- APMAP (adipocyte plasma membrane associated protein)
- FAM149B1 (family with sequence similarity 149 member B1)
- RFX5 (regulatory factor X5)
- IMPG1 (interphotoreceptor matrix proteoglycan 1)
- KIF14 (kinesin family member 14)
- SLC26A1 (solute carrier family 26 member 1)
- HLA-DRA (major histocompatibility complex, class II, DR alpha)
- AK2 (adenylate kinase 2)
- CLN5 (CLN5 lysosomal BMP synthase)
- HTR5A (5-hydroxytryptamine receptor 5A)
- BAHCC1 (BAH domain and coiled-coil containing 1)
- APEH (acylaminoacyl-peptide hydrolase)
- HEMK1 (HemK methyltransferase 1, mitochondrial release factors N(5)-glutamine)
- TMT1A (thiol methyltransferase 1A)
- STAT1 (signal transducer and activator of transcription 1)
- ATP6V0E1 (ATPase H+ transporting V0 subunit e1)
- TMEM230 (transmembrane protein 230)
- NOS3 (nitric oxide synthase 3)
- ENPP1 (ectonucleotide pyrophosphatase/phosphodiesterase 1)
- SMNDC1 (survival motor neuron domain containing 1)
- CARMIL1 (capping protein regulator and myosin 1 linker 1)
- CCKAR (cholecystokinin A receptor)
- MBNL1 (muscleblind like splicing regulator 1)
- IGF1R (insulin like growth factor 1 receptor)
- ADCY2 (adenylate cyclase 2)
- FLT3 (fms related receptor tyrosine kinase 3)
- UTP25 (UTP25 small subunit processome component)
- RREB1 (ras responsive element binding protein 1)
- LAMB4 (laminin subunit beta 4)
- CDC14B (cell division cycle 14B)
- HOXA10 (homeobox A10)
